CPC010 VCAP 24H-BRD-A61825514-10.0
Homo sapiens, Enrichr library LINCS L1000 Chem Pert

Set type: genes differentially expressed after treatment with a drug or compound
Resource: https://clue.io/

Up-regulated or higher (29):
DDX28, NKAPD1, ARHGAP6, KNOP1, ERAL1, JUN, CASP10, DCAF11, ITCH, ZWILCH, SPAG7, LONP2, LRFN4, IQGAP1, GADD45B, CACYBP, FAM131B, GHR, FLJ42627, DPY19L2P2, BTD, PLCE1, HNRNPA3, COPE, CAV2,
JPT2, BBIP1, RBM15B, GRN

Down-regulated or lower (17):
- PIK3C2B (phosphatidylinositol-4-phosphate 3-kinase catalytic subunit type 2 beta)
- DSP (desmoplakin)
- SMNDC1 (survival motor neuron domain containing 1)
- KXD1 (KxDL motif containing 1)
- ASGR1 (asialoglycoprotein receptor 1)
- NR0B2 (nuclear receptor subfamily 0 group B member 2)
- NUDT7 (nudix hydrolase 7)
- NR0B1 (nuclear receptor subfamily 0 group B member 1)
- RBM6 (RNA binding motif protein 6)
- EFCAB14 (EF-hand calcium binding domain 14)
- HSPH1 (heat shock protein family H (Hsp110) member 1)
- AKAP13 (A-kinase anchoring protein 13)
- ZMYM2 (zinc finger MYM-type containing 2)
- CALM3 (calmodulin 3)
- BCR (BCR activator of RhoGEF and GTPase)
- HNF4A (hepatocyte nuclear factor 4 alpha)
- RIGI (RNA sensor RIG-I)
